# Belumosudil (mesylate)_A498

Organism: Homo sapiens
Source: Harmonizome dataset Tahoe Therapeutics Tahoe 100M Perturbation Atlas
Set type: drug perturbation
Association: gene-drug perturbation associations by differential expression of gene following drug perturbation
Measurement: gene expression by RNA-seq

Belumosudil (mesylate) perturbation in A498 cell line (Tahoe Therapeutics)

Increased expression (100):
- CSF1 (colony stimulating factor 1)
- HSP90AA1 (heat shock protein 90 alpha family class A member 1)
- HSP90AB1 (heat shock protein 90 alpha family class B member 1)
- GPC6 (glypican 6)
- UBC (ubiquitin C)
- TPM3 (tropomyosin 3)
- MSN (moesin)
- CCL2 (C-C motif chemokine ligand 2)
- POTEF (POTE ankyrin domain family member F)
- RPS8 (ribosomal protein S8)
- ZSWIM6 (zinc finger SWIM-type containing 6)
- RND3 (Rho family GTPase 3)
- CXCL8 (C-X-C motif chemokine ligand 8)
- IMMP2L (inner mitochondrial membrane peptidase subunit 2)
- P4HB (prolyl 4-hydroxylase subunit beta)
- NPM1 (nucleophosmin 1)
- EIF4G2 (eukaryotic translation initiation factor 4 gamma 2)
- SPARC (secreted protein acidic and cysteine rich)
- IFI44L (interferon induced protein 44 like)
- NAV2 (neuron navigator 2)
- KCNMA1 (potassium calcium-activated channel subfamily M alpha 1)
- RPL4 (ribosomal protein L4)
- DSTN (destrin, actin depolymerizing factor)
- DCBLD2 (discoidin, CUB and LCCL domain containing 2)
- GLS2 (glutaminase 2)
- KTN1 (kinectin 1)
- ABTB2 (ankyrin repeat and BTB domain containing 2)
- FNDC3B (fibronectin type III domain containing 3B)
- GPRC5A (G protein-coupled receptor class C group 5 member A)
- KMT2E (lysine methyltransferase 2E (inactive))
- MYADM (myeloid associated differentiation marker)
- SEPTIN9 (septin 9)
- HIVEP2 (HIVEP zinc finger 2)
- HSPH1 (heat shock protein family H (Hsp110) member 1)
- NOTCH2 (notch receptor 2)
- WASL (WASP like actin nucleation promoting factor)
- HDAC9 (histone deacetylase 9)
- GOLGB1 (golgin B1)
- RPL21 (ribosomal protein L21)
- ALCAM (activated leukocyte cell adhesion molecule)
- APLP2 (amyloid beta precursor like protein 2)
- RPS12 (ribosomal protein S12)
- ATF3 (activating transcription factor 3)
- YWHAG (tyrosine 3-monooxygenase/tryptophan 5-monooxygenase activation protein gamma)
- GPC5 (glypican 5)
- PLOD2 (procollagen-lysine,2-oxoglutarate 5-dioxygenase 2)
- KYNU (kynureninase)
- SERPINE1 (serpin family E member 1)
- BRD2 (bromodomain containing 2)
- FTH1 (ferritin heavy chain 1)
- MGST1 (microsomal glutathione S-transferase 1)
- FOSB (FosB proto-oncogene, AP-1 transcription factor subunit)
- HDGF (heparin binding growth factor)
- SEMA4A (semaphorin 4A)
- SLC2A1 (solute carrier family 2 member 1)
- PFN1 (profilin 1)
- TMF1 (TATA element modulatory factor 1)
- ABL2 (ABL proto-oncogene 2, non-receptor tyrosine kinase)
- FAM114A1 (family with sequence similarity 114 member A1)
- ACBD3 (acyl-CoA binding domain containing 3)
- ENO1 (enolase 1)
- RUNX1 (RUNX family transcription factor 1)
- MBNL1 (muscleblind like splicing regulator 1)
- PHLDA1 (pleckstrin homology like domain family A member 1)
- ZFP36L1 (ZFP36 like 1 zinc finger CCCH-type)
- VPS13C (vacuolar protein sorting 13 homolog C)
- PGM3 (phosphoglucomutase 3)
- TNIP1 (TNFAIP3 interacting protein 1)
- PAX8 (paired box 8)
- VPS13B (vacuolar protein sorting 13 homolog B)
- HERC4 (HECT and RLD domain containing E3 ubiquitin protein ligase 4)
- BHLHE40 (basic helix-loop-helix family member e40)
- ALDH1A1 (aldehyde dehydrogenase 1 family member A1)
- AHNAK (AHNAK nucleoprotein)
- ITGA2 (integrin subunit alpha 2)
- DOCK5 (dedicator of cytokinesis 5)
- CRY1 (cryptochrome circadian regulator 1)
- BIRC3 (baculoviral IAP repeat containing 3)
- SRRM2 (serine/arginine repetitive matrix 2)
- NFKBIA (NFKB inhibitor alpha)
- PRPF40A (pre-mRNA processing factor 40A)
- SDC4 (syndecan 4)
- TNFAIP2 (TNF alpha induced protein 2)
- RPS6 (ribosomal protein S6)
- RPS2 (ribosomal protein S2)
- MYOF (myoferlin)
- HM13 (histocompatibility minor 13)
- ZFP36 (ZFP36 zinc finger CCCH-type)
- PKM (pyruvate kinase M1/2)
- VEGFA (vascular endothelial growth factor A)
- SERBP1 (SERPINE1 mRNA binding protein 1)
- HSPG2 (heparan sulfate proteoglycan 2)
- MPRIP (myosin phosphatase Rho interacting protein)
- ADAM9 (ADAM metallopeptidase domain 9)
- MYH9 (myosin heavy chain 9)
- ACLY (ATP citrate lyase)
- PDE4D (phosphodiesterase 4D)
- CDK6 (cyclin dependent kinase 6)
- LPP (LIM domain containing preferred translocation partner in lipoma)
- ESYT2 (extended synaptotagmin 2)

Decreased expression (100):
- HSPA5 (heat shock protein family A (Hsp70) member 5)
- ASPH (aspartate beta-hydroxylase)
- VIM (vimentin)
- HLA-B (major histocompatibility complex, class I, B)
- NAMPT (nicotinamide phosphoribosyltransferase)
- TMSB10 (thymosin beta 10)
- FRMD4A (FERM domain containing 4A)
- GLIS3 (GLIS family zinc finger 3)
- VCL (vinculin)
- IGFBP3 (insulin like growth factor binding protein 3)
- RPL35A (ribosomal protein L35a)
- TGFA (transforming growth factor alpha)
- GFPT1 (glutamine--fructose-6-phosphate transaminase 1)
- TPT1 (tumor protein, translationally-controlled 1)
- PALLD (palladin, cytoskeletal associated protein)
- IARS1 (isoleucyl-tRNA synthetase 1)
- RAI14 (retinoic acid induced 14)
- LOXL2 (lysyl oxidase like 2)
- MINDY2 (MINDY lysine 48 deubiquitinase 2)
- TXNRD1 (thioredoxin reductase 1)
- GDF15 (growth differentiation factor 15)
- ARF1 (ARF GTPase 1)
- RRBP1 (ribosome binding protein 1)
- COL4A2 (collagen type IV alpha 2 chain)
- NDRG1 (N-myc downstream regulated 1)
- EIF1 (eukaryotic translation initiation factor 1)
- MARCHF6 (membrane associated ring-CH-type finger 6)
- CP (ceruloplasmin)
- YWHAZ (tyrosine 3-monooxygenase/tryptophan 5-monooxygenase activation protein zeta)
- LOC112694756 (uncharaterized LOC112694756)
- RBM39 (RNA binding motif protein 39)
- FKBP10 (FKBP prolyl isomerase 10)
- HLA-C (major histocompatibility complex, class I, C)
- GARS1 (glycyl-tRNA synthetase 1)
- LMAN1 (lectin, mannose binding 1)
- RAD21 (RAD21 cohesin complex component)
- ARL6IP1 (ARL6 interacting reticulophagy regulator 1)
- HPCAL1 (hippocalcin like 1)
- SMURF1 (SMAD specific E3 ubiquitin protein ligase 1)
- GNAS (GNAS complex locus)
- SEMA4B (semaphorin 4B)
- UGDH (UDP-glucose 6-dehydrogenase)
- ATP13A3 (ATPase 13A3)
- SMAD3 (SMAD family member 3)
- RHEB (Ras homolog, mTORC1 binding)
- SOD2 (superoxide dismutase 2)
- RICTOR (RPTOR independent companion of MTOR complex 2)
- HNRNPH1 (heterogeneous nuclear ribonucleoprotein H1)
- GCC2 (GRIP and coiled-coil domain containing 2)
- PJA2 (praja ring finger ubiquitin ligase 2)
- SLC7A11 (solute carrier family 7 member 11)
- AKR1B1 (aldo-keto reductase family 1 member B)
- ARPC2 (actin related protein 2/3 complex subunit 2)
- ANXA2 (annexin A2)
- ABCA1 (ATP binding cassette subfamily A member 1)
- MAP3K2 (mitogen-activated protein kinase kinase kinase 2)
- ANAPC5 (anaphase promoting complex subunit 5)
- SPTBN1 (spectrin beta, non-erythrocytic 1)
- NF1 (neurofibromin 1)
- WSB1 (WD repeat and SOCS box containing 1)
- SCD (stearoyl-CoA desaturase)
- LTN1 (listerin E3 ubiquitin protein ligase 1)
- RAB10 (RAB10, member RAS oncogene family)
- ITGA3 (integrin subunit alpha 3)
- NR3C1 (nuclear receptor subfamily 3 group C member 1)
- UBE2D2 (ubiquitin conjugating enzyme E2 D2)
- MTDH (metadherin)
- CAVIN1 (caveolae associated protein 1)
- ANLN (anillin, actin binding protein)
- SRPK2 (SRSF protein kinase 2)
- ANKRD10 (ankyrin repeat domain 10)
- GRIN2B (glutamate ionotropic receptor NMDA type subunit 2B)
- CALM2 (calmodulin 2)
- P3H2 (prolyl 3-hydroxylase 2)
- EXT1 (exostosin glycosyltransferase 1)
- GLG1 (golgi glycoprotein 1)
- KLF7 (KLF transcription factor 7)
- GOLGA3 (golgin A3)
- MON2 (MON2 regulator of endosome-to-Golgi trafficking)
- EML4 (EMAP like 4)
- ZCCHC7 (zinc finger CCHC-type containing 7)
- STK17A (serine/threonine kinase 17a)
- HNRNPU (heterogeneous nuclear ribonucleoprotein U)
- ANXA5 (annexin A5)
- CDK13 (cyclin dependent kinase 13)
- DDX5 (DEAD-box helicase 5)
- PXDN (peroxidasin)
- HNRNPK (heterogeneous nuclear ribonucleoprotein K)
- QKI (QKI, KH domain containing RNA binding)
- AOPEP (aminopeptidase O (putative))
- CA12 (carbonic anhydrase 12)
- HLA-E (major histocompatibility complex, class I, E)
- TPM4 (tropomyosin 4)
- CD82 (CD82 molecule)
- ARFGEF2 (ARF guanine nucleotide exchange factor 2)
- RRM2 (ribonucleotide reductase regulatory subunit M2)
- RIC8B (RIC8 guanine nucleotide exchange factor B)
- SDCBP (syndecan binding protein)
- KDM3A (lysine demethylase 3A)
- CSGALNACT1 (chondroitin sulfate N-acetylgalactosaminyltransferase 1)
